LJP009 HA1E 24H-ALW-II-38-3-3.33
Homo sapiens, Enrichr library LINCS L1000 Chem Pert

Set type: genes differentially expressed after treatment with a drug or compound
Resource: https://clue.io/

Up-regulated or higher (24):
- AIM2 (absent in melanoma 2)
- AKR1B10 (aldo-keto reductase family 1 member B10)
- C4BPA (complement component 4 binding protein alpha)
- CCND1 (cyclin D1)
- CD93 (CD93 molecule)
- DYRK3 (dual specificity tyrosine phosphorylation regulated kinase 3)
- EPHB2 (EPH receptor B2)
- FGA (fibrinogen alpha chain)
- FGB (fibrinogen beta chain)
- FGG (fibrinogen gamma chain)
- GLRX (glutaredoxin)
- HAL (histidine ammonia-lyase)
- HOPX (HOP homeobox)
- MAFB (MAF bZIP transcription factor B)
- NELL2 (neural EGFL like 2)
- NPY1R (neuropeptide Y receptor Y1)
- OLFML2B (olfactomedin like 2B)
- PHLDA1 (pleckstrin homology like domain family A member 1)
- PTPRN2 (protein tyrosine phosphatase receptor type N2)
- SELENBP1 (selenium binding protein 1)
- SELENOP (selenoprotein P)
- TFPI (tissue factor pathway inhibitor)
- TSPAN5 (tetraspanin 5)
- WASF3 (WASP family member 3)

Down-regulated or lower (34):
- SC5D (sterol-C5-desaturase)
- TFPI2 (tissue factor pathway inhibitor 2)
- CX3CL1 (C-X3-C motif chemokine ligand 1)
- OLFM4 (olfactomedin 4)
- FHL1 (four and a half LIM domains 1)
- PRPF4 (pre-mRNA splicing tri-snRNP complex factor PRPF4)
- AZGP1 (alpha-2-glycoprotein 1, zinc-binding)
- ICAM1 (intercellular adhesion molecule 1)
- PTK2 (protein tyrosine kinase 2)
- AMIGO2 (adhesion molecule with Ig like domain 2)
- CYP1B1 (cytochrome P450 family 1 subfamily B member 1)
- TSPYL5 (TSPY like 5)
- DKK3 (dickkopf Wnt signaling pathway inhibitor 3)
- IGFBP3 (insulin like growth factor binding protein 3)
- LTF (lactotransferrin)
- ANXA1 (annexin A1)
- CRYBG1 (crystallin beta-gamma domain containing 1)
- TPD52L1 (TPD52 like 1)
- REG3A (regenerating family member 3 alpha)
- KRT5 (keratin 5)
- PDGFC (platelet derived growth factor C)
- GTPBP8 (GTP binding protein 8)
- CADM1 (cell adhesion molecule 1)
- S100A8 (S100 calcium binding protein A8)
- JUND (JunD proto-oncogene, AP-1 transcription factor subunit)
- SVIL (supervillin)
- SH3BGRL (SH3 domain binding glutamate rich protein like)
- IPO13 (importin 13)
- ZSCAN18 (zinc finger and SCAN domain containing 18)
- GNAS (GNAS complex locus)
- CRYAB (crystallin alpha B)
- APOD (apolipoprotein D)
- CCL2 (C-C motif chemokine ligand 2)
- MXI1 (MAX interactor 1, dimerization protein)
